Striatum Protein Module pM47 (Bisque4) PMID26900923
Mus musculus, Enrichr library HDSigDB Mouse 2021

Study: PMID:26900923
Set type: gene signatures collected for Huntington's disease research
Resource: https://www.hdinhd.org/

Genes (249):
Abhd14b, Ablim1, Agl, Ahnak2, Aldh18a1, Aldh3b1, Ano6, Ap3b1, Aplp2, App, Arhgef17, Atp2b3, Bclaf1, Bin1, Bzw1, Camk2g, Capn5, Cct8, Cd200, Cep170, Chp1, Ckap5, Clasp2, Clcn3, Clcn6,
Clmn, Clpp, Clpx, Clta, Cluh, Cog4, Cotl1, Cox7a2l, Ctnnd1, Ddx23, Ddx46, Dhx15, Dip2a, Dis3l2, Dock2, Dock5, Dock7, Drg2, Dst, Dusp15, Dync2li1, Edf1, Eef1a1, Eefsec, Eif3c,
Eif4g2, Elp3, Elp4, Eml1, Enah, Enpp2, Epm2aip1, Eps8, Exoc8, Fam120c, Fam98a, Farsa, Fastkd2, Fkbp15, Fkbp4, Flnb, Folh1, Foxk2, Frmd4a, Fzd2, G3bp2, Galc, Galm, Galnt1, Gapvd1,
Gdap1, Gfap, Glb1, Gna13, Golm2, Grb14, Grk2, Gys1, Hapln2, Hexb, Hsd17b11, Igfbp5, Ik, Ikbkb, Inpp1, Inpp5b, Ints7, Itch, Itga7, Itgav, Itgb8, Jakmip3, Jam3, Kcnab2, Kctd10,
Kdm1a, Kdsr, Khdrbs1, Kif2a, Klhl5, Kpna4, Kras, Krt222, Ktn1, Lamp1, Lbr, Lgi3, Lpcat2, Lysmd2, Macf1, Map3k4, Map4, Map4k5, Mapk10, Mapk15, Mapre1, Mobp, Mon2, Mprip, Mrpl13,
Mrpl18, Mrpl2, Mrps22, Mrps24, Msrb2, Mtmr2, Mtss1, Mycbp2, Myo1e, Myo6, Naa25, Naga, Ndrg1, Ndufaf4, Nek9, Nicn1, Nme3, Nmral1, Nploc4, Nqo1, Nr2c2, Nup107, Pacsin3, Padi2, Pank4,
Paox, Pdcl3, Pde12, Pds5b, Pdzd8, Phactr4, Phka1, Phkb, Pik3cb, Plaa, Plaat3, Pld1, Plgrkt, Pls1, Plxna3, Pnpt1, Poglut1, Ppcs, Ppp2r5a, Ppwd1, Prom1, Prpf6, Prr18, Psd2, Psmb8,
Psmc1, Psmc5, Psmd11, Psmd6, Ptges3, Rab3gap1, Rad23a, Rbm25, Rbm5, Rbm8a2, Rhog, Rictor, Rpl10a, Rpl18, Rpl21, Rpl27, Rps11, Rps27, Rps6ka1, Rufy2, S100a16, S100a6, Scaf4, Selenoo, Set,
Slc12a2, Slc39a10, Slc3a2, Smarca5, Smpd2, Snx13, Snx27, Sorbs2, Spag9, Sparcl1, Spryd4, Stat1, Stat3, Strbp, Stx12, Stxbp1, Suox, Syap1, Synj2, Synrg, Tbc1d9b, Tbca, Tbk1, Thnsl2, Thy1,
Tjp2, Tmem198, Tmod2, Tmppe, Tnks, Top2b, Tpd52l2, Tpgs2, Tpm4, Tpp2, Traf3, Trappc3, Tspan14, Ube4a, Ubqln1, Uchl5, Ufl1, Vamp7, Vbp1, Vps33a, Wdr35, Xrcc6, Zbtb11, Zmpste24
